# CRCGN015_MCF10A.TP53.M_24H:M02

Organism: Homo sapiens
Source: Harmonizome dataset Carcinogenome Chemical Perturbation Carcinogenicity Signatures
Set type: small molecule perturbation
Association: gene-small molecule perturbation associations by differential expression of gene following small molecule perturbation
Measurement: gene expression by L1000 assay

nitromethane 33.27 um perturbation at 24 h in MCF10A.TP53.M (Carcinogenome)

Increased expression (26):
- MAMLD1 (mastermind like domain containing 1)
- PRR7 (proline rich 7, synaptic)
- ABHD4 (abhydrolase domain containing 4, N-acyl phospholipase B)
- PACSIN3 (protein kinase C and casein kinase substrate in neurons 3)
- STAP2 (signal transducing adaptor family member 2)
- RAB11FIP2 (RAB11 family interacting protein 2)
- ADGRE5 (adhesion G protein-coupled receptor E5)
- ACAA1 (acetyl-CoA acyltransferase 1)
- SLC39A7 (solute carrier family 39 member 7)
- EMX2 (empty spiracles homeobox 2)
- WIF1 (Wnt inhibitory factor 1)
- SPRED2 (sprouty related EVH1 domain containing 2)
- ACP2 (acid phosphatase 2, lysosomal)
- CCNA1 (cyclin A1)
- SPDEF (SAM pointed domain containing ETS transcription factor)
- NGF (nerve growth factor)
- VANGL1 (VANGL planar cell polarity protein 1)
- AP1M2 (adaptor related protein complex 1 subunit mu 2)
- DUSP9 (dual specificity phosphatase 9)
- TBX19 (T-box transcription factor 19)
- SOX5 (SRY-box transcription factor 5)
- IGSF1 (immunoglobulin superfamily member 1)
- RSU1 (Ras suppressor protein 1)
- COPS7A (COP9 signalosome subunit 7A)
- LGMN (legumain)
- SLC25A10 (solute carrier family 25 member 10)

Decreased expression (36):
PCNA, CLPX, RPS5, BLCAP, ATP6V1D, ZFYVE26, VTI1B, GRN, CDS2, IDH3B, CD320, ZNF410, HSPA1A, KCNK1, MKKS, CBR3, EIF2B2, CIAPIN1, LAMTOR3, TMEM230, MTX1, SNRPB, PLCB4, NSFL1C, PRSS3,
NDUFV2, IL17RA, CRNKL1, RPA3, DENND4C, MCM6, COX16, PLEK2, PSEN1, UQCR10, PCCB
